# Inducible Tfap2B B-Actincreert2 Tfap2Bfl GSE130864 1

Organism: Mus musculus
Source: Enrichr library RNAseq Automatic GEO Signatures Mouse
Set type: genes differentially expressed between conditions of a GEO RNA-seq study

Up-regulated or higher (250):
Scnn1b, Gm19065, Plekhg2, Fam243, Serinc3, Pappa, C7, Scin, Sh2d4b, Ms4a6c, Kng1, Dcn, Olfm4, Ctsk, Egr1, Egr2, Myo5c, Litaf, Stc1, Fbn2, Ucp2, Slc7a6, Cav2, Cygb, Ssbp4,
Rhobtb3, Col18a1, Ddias, Runx1, Pgk1-rs7, Pcdh8, Lgals3, Ehf, Jun, Slc2a9, Gjc2, Tspan1, Lratd1, Vsig1, Cdkn1a, Tspan12, Ctxn1, Bmp3, Arhgap36, E2f2, Golm1, Cpxm1, Prr35, Fyb2, Adgrg6,
Exoc3l4, Begain, S100g, Tmem178, Myo3b, Ache, Foxj1, Clec2d, Nrarp, Adgra1, Nhlrc4, Cxcr4, D630044L22Rik, Mrc1, Tfap2b, Col6a1, Cdh3, Rcn1, Abca8b, Tent5c, Scnn1g, Evi5l, Plp2, Psrc1, Ccdc80,
Kif22, Cacna1e, Krt15, Efna4, Sh3bgrl3, Wfdc2, Ces2e, Armcx1, Zfhx4, Serpinb1a, Mab21l3, Dpt, Pkdcc, Sulf2, Kif26b, Pf4, Slc26a4, Siglec1, Mxra7, Aqp3, Ntrk1, Malrd1, Gm43302, Krt20, Itpr3,
Barx2, Atf3, Il1r1, Hspb8, Col1a1, Fcgr3, Ms4a6d, Neurl1a, Ms4a6b, Unc119, Kif23, Krt19, Cp, Atp6v1g3, Pltp, Chd9, Hapln1, Jag1, Tlr13, Etv4, Sorcs3, Niban1, Nefm, Avpr1a, Irf9,
Grem2, Dab1, Rph3a, Ubd, Spp1, Penk, Srd5a1, Ntm, Tmem117, Clcf1, Samd14, Muc4, Klf6, Ephx1, Foxi1, Nhsl3, F13a1, Lcn2, Arpc1b, Neurl1b, Ifngr2, Il34, Arhgef4, Ccl2, Rgs2,
Pea15a, C3, Tmsb10, Edn1, Kcne1, Nlgn2, Stap1, Smpx, Tubb2b, Stc2, Lhfpl2, Stat3, Hoxb9, Ly6a, Mmp2, Fam3d, Syt7, C1qa, Guca2a, Sh3bp1, Gpr176, Slc38a2, Syn2, Mcoln3, S100a11,
Csf1, Atp6v0d2, C1qc, Gpr39, Tfap2a, C1qtnf5, Zfp286, Stk32a, Gtse1, Slc38a3, Plxna4, Hepacam2, Serping1, Slc44a3, Fosl2, Ddit4l, Rassf10, Ypel2, Hmx2, Sftpd, Vcam1, Esr1, Armcx4, Doc2a, Dcdc2a,
Lamc2, Nup214, C77370, Fcrl2, Btg2, Mybpc2, C1qb, Aoc1, Insrr, Cdk1, Medag, Ret, Mgp, Atp2b2, Arid3a, Atp6v1c2, Spns2, Rap2b, Gdf11, Upk3a, Fut4, Smoc2, Fzd7, Marcksl1, Nrcam,
Ccng1, Enc1, Fanca, Slc4a9, Adamts16, Kcns3, Cd164l2, Il18r1, Lyz2, Hap1, Cpe, Mbp, Btg1, Sparcl1, Ier5, Acsbg1, Ly6e, Tlr8, Epcam, Gabrg1, Cd14, Zfp618, Spaca6, Etnk2, Plcg2

Down-regulated or lower (250):
Wnk1 Gpx6 Pbld2 Slc34a3 Bcl7a Adamtsl3 Cadps2 Sgms2 Defb42 Nol3 Ppp2r2b Sephs2 Glis2 Slc60a1 Egfr Metrn Slc12a3 Slc26a10 Socs5 Slc16a10 Ltc4s Casr Emx1 Slc5a1 Ifit1bl2
Smad9 Nlrp6 Dpyd Pvalb Slc2a13 Stk32b Prkcq Kcnj1 Kcnt1 Pnpla7 Nrip3 Csad Scn4b Gatd3a Ccnd1 Slc6a7 BC026585 Nadk2 Prps2 Vegfa Cpm Pkp4 Ccdc180 Perm1 Vegfb
Gcgr Kcnj10 Mipep Glis1 Tmem116 Afm Dclk3 Egf Ecm1 Entpd8 Wwc2 Dzip1l Slc25a48 Ntn1 Paqr9 Aspdh Zfp39 Ier3 Aqp11 Baiap2l2 Wscd1 Akr1b1 Pth1r Bcat2 Tagln3
Mccc2 Cyb5rl Flvcr2 Agtrap Acad12 Elavl3 Spp2 Tmem143 Gcat Fcamr Aldh4a1 Vill Slc45a4 Gucy2g Cwh43 Rmnd1 Pdgfc P3h2 Acad9 Lrpprc Tfrc Cldn12 Slc16a7 Dcxr Ryr2
Slc6a14 Aldh1a3 Ndufs1 Acadsb Nsg2 Cdk18 Pdilt Cend1 Phf24 Cnnm2 Nog Id4 Ckb Fgf9 Cldn16 Ace2 Calml3 Snx8 Muc1 Gucd1 Pkd2 Ptger3 Ccdc170 Sgk2 Slc29a1
Bmp5 Ctxnd1 Hmgcll1 Dusp9 Idh2 Sugct TMEM28 Bicdl1 Tpcn1 Afg1l Steap3 Calb1 Entrep1 Phyhd1 Top3b Cabcoco1 Echs1 Dpep1 Amn Bdh1 Shd Emb Fads6 Kcnn2 Slc6a17
Pcsk6 Npy6r Hba-a2 Gnaz Lnx1 Adss1 Acad10 Mep1b Ubiad1 Abca13 Slc5a2 Bmp7 Klhdc7a Tdrd3 Slc22a30 Rnf183 Magix Lims2 Bsnd Tmem151a Ahi1 Glul Sfrp1 Atp2b4 Pheta1
Heg1 Prox1 Cldn11 Adrb1 Rbpms2 Adck1 Plekha6 Gna12 Dmac2 Trpm6 Oxct1 Celsr2 Grin3a Nectin3 Mapk10 Lrrc52 Ddo Tnn Ca14 Ndrg2 Pla1a Gsto2 Nhs Tango2 Rasgrp1
Cacnb4 Vstm2a Grsf1 Scara5 Nuak2 Shmt1 Camta1 Ptgfr Lrtm2 Fam81a Robo3 Mreg Dusp15 Wnk4 Crocc Umod Rufy3 Fa2h Tinag Capn6 Pyurf Id1 Rcor2 Bckdhb Egfl6
Arhgap29 Rtn4ip1 Slc33a1 Dlec1 Ppp1r1a Galm Folr1 Adamts8 Sostdc1 Gjb2 Map3k7cl Smim24 Acss1 Acat1 Tnfaip2 Pccb Lhx1 Gnpda1 Syt9 Slc22a4 Adcy1 Zfp648 Nacad Flvcr1 Trpc1

Study: GSE130864
